picrotoxinin-4842
Homo sapiens, Harmonizome dataset CMAP Signatures of Differentially Expressed Genes for Small Molecules

Set type: small molecule perturbation
Association: gene-small molecule associations by differential expression of gene following small molecule perturbation
Measurement: gene expression by microarray

Increased expression (99):
ABCD1, ACTL8, ANKRD2, AQP3, ATP6V1C1, ATXN2L, B9D1, BAIAP3, C1orf56, CA1, CACNB1, CALD1, CASP10, CAV2, CD79A, CDKN1C, CES3, CFAP410, CMKLR2, COL1A1, CR1, CTNS, CYP2C9, DAG1, DDN,
DDR1-DT, DLX6, DNAJC24, DNAJC9, EPN1, GAMT, GAS7, GLP1R, GM2A, HIC2, HOXA4, HOXB2, HSF1, HTR1E, ICA1, IFNA14, IFT54, IL17RA, IL4R, ING2, INHBA, ITIH2, KLF4, KMT2A, LIMD1,
LLPH, LOC729164, LRCH4, LZTS3, MAOB, MCAM, MEF2D, MFAP3L, MIR9-1HG, MST1, MYL4, NFKB2, NFX1, NR2E3, ONECUT2, OSGIN2, PCLO, PLAC4, PLAUR, PLIN2, PMCHL1, RAB40AL, RABGAP1, RASIP1, ROCK2,
RRAGB, RS1, SFI1, SLC35C1, SLC5A2, SRSF7, SUZ12P1, SVEP1, SYCE1L, SYDE1, TGM2, TRD, UBOX5, UCN, UGT2B15, VEZT, WDTC1, WSCD1, XRCC2, XRCC4, YIPF4, ZNF280A, ZNF609, ZNF750

Decreased expression (98):
- CYP26A1 (cytochrome P450 family 26 subfamily A member 1)
- TOP6BL (TOP6B like initiator of meiotic double strand breaks)
- DNAJC17 (DnaJ heat shock protein family (Hsp40) member C17)
- UBTD1 (ubiquitin domain containing 1)
- ATOSB (atos homolog B)
- PLA2G10 (phospholipase A2 group X)
- CRLF1 (cytokine receptor like factor 1)
- H2BC4 (H2B clustered histone 4)
- ENTPD5 (ectonucleoside triphosphate diphosphohydrolase 5)
- MTMR12 (myotubularin related protein 12)
- UBXN6 (UBX domain protein 6)
- RNF208 (ring finger protein 208)
- CDK3 (cyclin dependent kinase 3)
- RCN1 (reticulocalbin 1)
- VASH2 (vasohibin 2)
- ZBTB44 (zinc finger and BTB domain containing 44)
- C8ORF60
- OAS3 (2'-5'-oligoadenylate synthetase 3)
- GINS4 (GINS complex subunit 4)
- STARD3 (StAR related lipid transfer domain containing 3)
- TDRD1 (tudor domain containing 1)
- CAPN5 (calpain 5)
- SKI (SKI proto-oncogene)
- ERCC2 (ERCC excision repair 2, TFIIH core complex helicase subunit)
- MGC12488
- JUNB (JunB proto-oncogene, AP-1 transcription factor subunit)
- FGGY (FGGY carbohydrate kinase domain containing)
- RHBG (Rh family B glycoprotein)
- BMP15 (bone morphogenetic protein 15)
- SLC38A12 (solute carrier family 38 member 12)
- HDAC7 (histone deacetylase 7)
- HS3ST3A1 (heparan sulfate-glucosamine 3-sulfotransferase 3A1)
- PODXL (podocalyxin like)
- ATAD5 (ATPase family AAA domain containing 5)
- AR (androgen receptor)
- PGPEP1 (pyroglutamyl-peptidase I)
- DNAJC28 (DnaJ heat shock protein family (Hsp40) member C28)
- EHMT1 (euchromatic histone lysine methyltransferase 1)
- CLCN5 (Cl-/H+ antiporter 5)
- IL2 (interleukin 2)
- FSTL3 (follistatin like 3)
- FMO4 (flavin containing dimethylaniline monoxygenase 4)
- ITGA3 (integrin subunit alpha 3)
- ERMAP (erythroblast membrane associated protein (Scianna blood group))
- APLP1 (amyloid beta precursor like protein 1)
- IRF2BP1 (interferon regulatory factor 2 binding protein 1)
- PREX2 (phosphatidylinositol-3,4,5-trisphosphate dependent Rac exchange factor 2)
- ABCC4 (ATP binding cassette subfamily C member 4 (PEL blood group))
- FKBP5 (FKBP prolyl isomerase 5)
- MAGI1 (membrane associated guanylate kinase, WW and PDZ domain containing 1)
- NACA2 (nascent polypeptide associated complex subunit alpha 2)
- ODF2 (outer dense fiber of sperm tails 2)
- ANKRD36 (ankyrin repeat domain 36)
- CCNT1 (cyclin T1)
- CXADR (CXADR cell adhesion molecule)
- ARRB1 (arrestin beta 1)
- SLC20A2 (solute carrier family 20 member 2)
- TMEM212 (transmembrane protein 212)
- RANGRF (RAN guanine nucleotide release factor)
- SCGB2A2 (secretoglobin family 2A member 2)
- DAPK3 (death associated protein kinase 3)
- GRB7 (growth factor receptor bound protein 7)
- S100A2 (S100 calcium binding protein A2)
- SLC25A23 (solute carrier family 25 member 23)
- VIM (vimentin)
- FOXN2 (forkhead box N2)
- SNX15 (sorting nexin 15)
- CACNA2D2 (calcium voltage-gated channel auxiliary subunit alpha2delta 2)
- SLC67A1-AS (SLC67A1 antisense RNA)
- USP20 (ubiquitin specific peptidase 20)
- LINC03124 (long independently transcribed non-coding RNA 3124)
- SLPI (secretory leukocyte peptidase inhibitor)
- ACADSB (acyl-CoA dehydrogenase short/branched chain)
- ACP3 (acid phosphatase 3)
- ADPRM (ADP-ribose/CDP-alcohol diphosphatase, manganese dependent)
- CPSF7 (cleavage and polyadenylation specific factor 7)
- LOXL3 (lysyl oxidase like 3)
- UPK2 (uroplakin 2)
- TRIP10 (thyroid hormone receptor interactor 10)
- ATAT1 (alpha tubulin acetyltransferase 1)
- ETAA1 (ETAA1 activator of ATR kinase)
- RNF126P1 (ring finger protein 126 pseudogene 1)
- PRSS16 (serine protease 16)
- METTL16 (methyltransferase 16, RNA N6-adenosine)
- CYP1A1 (cytochrome P450 family 1 subfamily A member 1)
- ARHGAP4 (Rho GTPase activating protein 4)
- BRINP2 (BMP/retinoic acid inducible neural specific 2)
- B9D2 (B9 domain containing 2)
- KIAA0319L (KIAA0319 like)
- P3H1 (prolyl 3-hydroxylase 1)
- NCALD (neurocalcin delta)
- CRIP1 (cysteine rich protein 1)
- HOXC10 (homeobox C10)
- KCNN2 (potassium calcium-activated channel subfamily N member 2)
- TCP10L3 (t-complex 10 like 3 (pseudogene))
- HYAL3 (hyaluronidase 3)
- INTS9 (integrator complex subunit 9)
- PITX2 (paired like homeodomain 2)
